# 24 Recovery Methionine Restriction GSE138574 2

Organism: Homo sapiens
Source: Enrichr library RNAseq Automatic GEO Signatures Human
Set type: genes differentially expressed between conditions of a GEO RNA-seq study

Up-regulated or higher (250):
H2AC19, ITGB4, BLZF1, P4HB, TMEM65, TUBB, IQGAP3, PADI3, ACSL5, SCG2, EREG, RTN4, HJURP, CDC42EP1, AC010970.2, LRP3, ETS1, TUBB4B, DUSP6, MYH9, CTSB, ATP6V0A4, TGM2, CALB2, S100A6,
CXCL8, CDK5RAP2, ATP6V0B, CUEDC1, WASH5P, EIF1, SMPD1, RP11-298I3.5, ABCA5, IER2, SPRY4, KRT81, KIF4A, S100A10, EIF4E3, KLF2, SLAMF7, NRG1, ETV3, SYTL3, HS3ST1, S100A14, KLF15, PDGFB, CYP24A1,
EGR1, ATP13A2, KRT20, CCNP, HOXB8, PCSK7, TSPAN14, SLC68A1, H2BC5, PRKACB, MAL2, TMSB10, TMEM40, FOS, ITGB5, DDIT3, ABCC2, LTBP2, MBD3, CCN2, ZYX, LZTR1, ASPHD1, ABHD17A, PIM3,
VGF, SERTAD2, GAS6, FLNA, CCND1, MARVELD1, ITGA3, DDX5, PHLDB2, GDF15, PPARD, LINC00431, PSMB9, HOMER3, WDR1, MYL12A, F3, MARCHF4, SERPINE2, MSX1, KPNA2, CLU, ZFP36, LIF, ABCA3,
FOXD1, CKMT1B, ALPK2, ZBED10P, MT2A, FAM111A, THBS1, PEDS1-UBE2V1, TMEM181, FABP6, MEIOSIN, SKAP1, SEC61A1, GPATCH11, NT5E, SH3GL1, ANXA3, BCAR3, NCEH1, ULK3, JUNB, PARVA, PABIR2, GALNT5, TSPAN18,
CAVIN3, SLC2A3, CISD2, ANO1, UBE2S, FOSL1, UNC5A, LAMB3, AXL, NRP1, KLF10, NPC2, SACK1H, CPA4, H1-2, ID2, CCDC71L, VCL, SEC11C, PLK1, SAPCD2, RBMX, COL12A1, SLC7A5, DGKB,
GDAP1, MYO5B, ERRFI1, NTSR1, C1orf116, MAT1A, ZNF219, DVL3, JUN, KRT80, ZFP36L1, SERINC2, ANKRD11, TRMT61A, NFE2L1, TNFRSF12A, DKK1, CAVIN1, YKT6, SMTN, SCAMP5, CD2BP2, EMP1, CD59, DPH2,
CHAC1, UBC, CCN1, MAPK11, TIMP1, PTPN23, STUM, NCBP2, IER3, STMN3, LAMA3, SMYD2, ARHGDIA, LRP11, KRTAP2-3, TMEM200A, IPO13, ANXA1, SH3TC2, BHLHE40, RELT, ALDH1A3, MYEOV, VARS2, TNS4,
IRAG1, NDRG1, CARMIL2, FHAD1, PALM2AKAP2, ZBED2, RHOB, NR2F2, MYRF, KRT7, GRIN2B, CHPF, KRT23, MMD, ALDOC, FOSL2, PLEC, KRTAP3-1, ANXA5, CLPTM1L, LAMC2, SEZ6L2, SLX1A, YRDC, MPZ,
ARHGDIB, ANKS3, STC2, KRTAP2-5P, EPHA2, AOX1, COL17A1, AMOTL2, MCFD2, SLC6A17, MSN, SCARA3, MMP20, OR52D1, PIEZO1, EHF, SERPINE1, FTH1, LAMA2, DAP, MUC13, CLDND1, TUBA1C, SQOR, RBP1

Down-regulated or lower (250):
ZNF559, CIBAR1, ZNF585B, ELF3, DSC2, ZNF266, UBXN7, ZNF397, ZNF160, HSP90AA1, SOX4, MAN1A1, TRIM2, ZNF850, HSP90AB1, KISS1R, ZNF14, HLTF, WBP2, EPPK1, DDX46, ZNF121, ZNF845, PCNX1, ZNF37A,
ZNF566, CNOT6L, ZNF232, EPS8, L3MBTL3, AKAP12, MSMO1, ALDH5A1, ZNF8, DDX18, KDM3A, ZNF283, RPRD1A, ZNF320, ZNF137P, FDFT1, SIPA1, ZNF468, INSR, TNIK, ZNF649, ZNF701, ZNF525, ZNF28, RAC3,
LPIN1, PRRT4, AP3S1, DHRS3, ZNF615, ZNF146, ZNF44, ZNF480, ZNF721, PSIP1, ZNF614, LRPPRC, ZNF180, DHCR24, TBC1D17, CNOT6, ZNF263, CYB5B, ZNF544, MT-CO1, ZNF12, ACLY, CRABP2, ZNF317, ZNF251,
HSPA2, KIAA1143, ZNF383, ZNF708, ZNF426, TMEM131L, ZNF791, ZNF274, ID3, FASN, DHRS2, ZNF234, RPL23A, LSS, ZNF555, ZNF302, TCF7L2, USP49, FAM131A, SMC6, NPM1, ZNF765, ZNF45, SMARCC1, ZNF700,
ZNF559-ZNF177, ZNF704, ZNF268, ADNP2, BAZ2A, KDM3B, PALLD, PGD, NKX1-2, NDRG4, ZNF224, MAVS, ZNF567, MKLN1, ZNF551, GRIN2D, ZNF100, GLO1, AHCTF1, ERVK3-1, DFFA, ZNF75A, FKBP5, ATF7IP, MAPK15,
MYO6, ZNF211, GALNT7, NRIP1, PRPF40A, MVD, PLIN5, TPM3P9, CAMK2D, AC026348.1, TMEM135, ZNF680, ZSCAN30, ZNF616, SUMO3, ZNF221, ZNF766, ZNF561, ZNF431, CSTF3, HNRNPA1, ZNF304, ZNF799, FADS1, HNRNPA3,
ZNF600, HMGCR, ZNF417, TSNAX-DISC1, NOTCH3, ARID5B, SLC25A4, ZNF37BP, GRHL2, SWAP70, ZNF738, IDI1, ZNF136, HBP1, KANK2, IGFBP6, ZNF808, ZNF695, ZNF91, RNF187, ZNF550, PCSK9, ARHGEF19, CTXN1, SQLE,
ZFP30, GOLGA3, ZNF83, CILP2, MYO10, UBB, HSPD1, ZNF562, ZNF84, KCTD1, ZNF227, ZNF354A, SYT3, TBC1D4, ZNF776, RBM15B, ISG15, ZNF226, EEF1A1, TAF7, INSIG1, ZSCAN32, ABCA11P, ZNF440, ALDOB,
DENND5B, RALGPS2, HNRNPA2B1, SCNN1A, HMGCS1, CDK12, ELOVL6, SREBF2, GUF1, VCAN, SCARB1, C1QBP, RNF141, CYP51A1, RESF1, ZNF416, SLC6A16, WNT16, ZNF827, ZNF780B, ZNF875, ZNF613, ZNF134, ZNF587, DHCR7,
EGFL7, LSM7, ACACA, PAIP2, MAGI1, SLC38A2, GNAI1, RP11-762I7.5, POLR2B, RAB26, PRR36, ZNF252P, JCAD, TOX2, ZNF761, SCD, ATG12, ZNF607, ZNF286A, ZNF77, CITED2, ZNF530, BBX, EIF2AK2, ZNF16

Study: GSE138574
